CPC006 A375 24H-akt inhibitor x-24.0
Homo sapiens, Enrichr library LINCS L1000 Chem Pert

Set type: genes differentially expressed after treatment with a drug or compound
Resource: https://clue.io/

Up-regulated or higher (72):
ACBD3 ACO2 AGER ANK1 APOE ARHGAP28 ARID4B BBC3 BRIX1 CA12 CACYBP CBLL1 CCR1 CDC20 CDC42SE1 CDS2 CHRDL1 CIZ1 CLPX CLTA CNOT7 COPS7B COPS8 COX5A CROCCP3
CYP2E1 DCAF6 DUSP22 ECHDC2 EIF1AX EMC8 EN2 EP400 FOXI1 FOXM1 FUBP1 GCLC GHR GMNN GNG5 H2BC8 HAVCR1 HUS1 IFNAR1 IGF1R INHBE KCNA4 KCNJ5 KLHL22 KLHL23
KRT31 LMF2 MTCL1 NABP1 NAXD NOLC1 NOTCH1 NR3C1 OGFRL1 PPFIBP2 PPIA PPP3R1 PRPF4 PTK2B PTMA SHC1 STK10 TALDO1 TANC2 TENT4A TGFBR2 TIMP3

Down-regulated or lower (40):
ABCD1, ADGRE3, AMH, ATP6V1D, ATP8B4, BCR, CACNA1I, CCL18, CEACAM21, DEPDC5, DLEC1, DYRK1B, EEF1D, EGFR, FGFR2, FKBP1A, FOLH1, GABRG2, GIP, GP9, GUCY1A2, HEMK1, HMG20B, HSBP1, HSPG2,
IL1B, JMJD6, LINC00574, LOX, NALF2, NOP14-AS1, NOSIP, QTGAL, RNH1, SMC4, SMYD3, TSR3, YJU2, ZNF83, ZNF862
